Organism: Homo sapiens
Source: Harmonizome dataset CM4AI KOLF21J CRISPRi Gene Perturbation Atlas
Set type: gene perturbation
Association: gene-gene perturbation associations by differential expression of gene A following perturbation of gene B
Measurement: gene expression by RNA-seq

Increased expression (228):
FPR1, CYP26A1, FAM110D, AVP, EGFLAM, MAEL, P2RX1, ITIH2, CLDN22, APOB, IL5, TLR7, GPR12, IL21R, HIPK4, NHLH1, KCNRG, CFAP52, CD38, ZNF324, DRC1, TPTE, PKP3, PGAP2, ATG4A,
SPINK14, PITX3, ISLR2, LKAAEAR1, HLA-DPA1, ZNF556, C1QTNF9, PSCA, SBSN, KCNE1, SLC37A2, MEIG1, MS4A13, PTGS1, PCDHGB5, CLCF1, LEP, CORO6, EPHB3, BTBD19, GJD3, OVOL1, GRM6, PIWIL1, MOGAT3,
SPATA31A6, CD19, COLEC10, ASB15, TMPRSS11F, GJA5, IL31RA, CD48, SCARA5, ELAVL4, ACTL10, GGTLC2, OAS2, OASL, WSCD2, TMIE, IL22RA1, OR8D4, CLEC19A, UBA7, MS4A18, C1QL4, TNFRSF18, RUNX3, STRA8,
TRIM72, SHCBP1L, HSPB6, GDNF, CEP295NL, PAX7, CXCL14, FOXR1, UCP3, C10orf67, CLDN9, RLN3, SLC36A3, NFILZ, SAMD9, ALKAL1, MINAR2, GK3, KLK3, LOC124906892, KLK15, ISL2, OR2F1, BCO1, ALOXE3,
DRD1, GABRR1, CLEC4C, GOLGA6L7, CDH10, BEAN1, KCNV1, CFP, CIMAP1C, H3C14, OR52N5, FCER1G, SRD5A2, PPP1R27, SERPINB3, QRFP, MOS, SLC38A3, GSG1L2, CTSF, DMRT1, PLD6, MAJIN, GLO1, TAF7L,
CD53, GNG8, TSPAN32, CALML5, NDP, STMND1, SDR16C5, PSORS1C2, AMER2, RNF183, RERGL, TMEM86A, CD8A, PRG4, TEX36, EIF3E, MTMR11, TCN1, LEKR1, GATA1, AKNAD1, OAZ3, MCHR2, WFDC1, LRRIQ3,
LTB4R2, NOX1, ADGRG7, SIM1, C11orf91, C15orf62, CCDC152, FCMR, RSAD2, BRDT, CST1, POF1B, UBALD1, NDFIP1, SNX13, FAM222A, CDC37L1, GDF5, CBR4, TYMS, OCEL1, H2BC5, PREX1, HHLA1, MED16,
FNDC7, RNF222, DCLK2, CYSRT1, TRIM68, TMEM47, TBL1XR1, APOD, MYL5, TSPOAP1, PFDN1, ZFPM2, CDCA8, ABHD3, KDM2A, VCAN, STXBP6, CHST1, COA8, H3C10, PSENEN, ATP5MG, GARIN5A, PLS1, RUNX1T1,
ANGEL1, OPA3, UTP20, CCT2, GLCE, SEC11C, PIP4P1, STK26, EIF6, HSP90B1, KCNK6, GLB1L3, CCNC, TRAF7, LUC7L, DIP2A, CNMD, TMEM141, ANGPT2, MYC, RAD9A, FOXM1, OSBP2, AIFM2, XKR4,
ASCC3, H2BC17, NCR3LG1

Decreased expression (95):
- CACNA1H (calcium voltage-gated channel subunit alpha1 H)
- BNIP2 (BCL2 interacting protein 2)
- INAFM1 (InaF motif containing 1)
- CSGALNACT1 (chondroitin sulfate N-acetylgalactosaminyltransferase 1)
- ZNF784 (zinc finger protein 784)
- WDHD1 (WD repeat and HMG-box DNA binding protein 1)
- COL11A2 (collagen type XI alpha 2 chain)
- ADI1 (acireductone dioxygenase 1)
- PCGF1 (polycomb group ring finger 1)
- NUDT8 (nudix hydrolase 8)
- MOK (MOK protein kinase)
- TMEM171 (transmembrane protein 171)
- MYH2 (myosin heavy chain 2)
- VAT1 (vesicle amine transport 1)
- RAD51AP1 (RAD51 associated protein 1)
- DENND1A (DENN domain containing 1A)
- CAMSAP1 (calmodulin regulated spectrin associated protein 1)
- FBXO41 (F-box protein 41)
- KIF2C (kinesin family member 2C)
- SMIM20 (small integral membrane protein 20)
- TMEM278 (transmembrane protein 278)
- LINC02798 (long independently transcribed non-coding RNA 2798)
- SLC22A31 (solute carrier family 22 member 31)
- GJA4 (gap junction protein alpha 4)
- IDNK (IDNK gluconokinase)
- RDH16 (retinol dehydrogenase 16)
- PYGM (glycogen phosphorylase, muscle associated)
- NOTO (notochord homeobox)
- RAMP1 (receptor activity modifying protein 1)
- CAND2 (cullin associated and neddylation dissociated 2 (putative))
- MDGA1 (MAM domain containing glycosylphosphatidylinositol anchor 1)
- EPPIN (epididymal peptidase inhibitor)
- SH2D5 (SH2 domain containing 5)
- KCNE3 (potassium voltage-gated channel subfamily E regulatory subunit 3)
- SNPH (syntaphilin)
- TNFAIP3 (TNF alpha induced protein 3)
- ARHGDIB (Rho GDP dissociation inhibitor beta)
- KCNH3 (potassium voltage-gated channel subfamily H member 3)
- ST6GALNAC1 (ST6 N-acetylgalactosaminide alpha-2,6-sialyltransferase 1)
- ETFBKMT (electron transfer flavoprotein subunit beta lysine methyltransferase)
- RRH (retinal pigment epithelium-derived rhodopsin homolog)
- DYNAP (dynactin associated protein)
- DCDC2B (doublecortin domain containing 2B)
- PCDHA13 (protocadherin alpha 13)
- CCDC121 (coiled-coil domain containing 121)
- ZNF750 (zinc finger protein 750)
- LMOD1 (leiomodin 1)
- GRAPL (GRB2 related adaptor protein like)
- GABRB2 (gamma-aminobutyric acid type A receptor subunit beta2)
- CYP4Z1 (cytochrome P450 family 4 subfamily Z member 1)
- MADCAM1 (mucosal vascular addressin cell adhesion molecule 1)
- EIF2B2 (eukaryotic translation initiation factor 2B subunit beta)
- TSPAN2 (tetraspanin 2)
- DCPH1 (damage control phosphatase 1)
- LPAR4 (lysophosphatidic acid receptor 4)
- KLHL9 (kelch like family member 9)
- KLHL21 (kelch like family member 21)
- ZNF146 (zinc finger protein 146)
- DGKE (diacylglycerol kinase epsilon)
- EIF3C (eukaryotic translation initiation factor 3 subunit C)
- CLUH (CLUH binding protein of NUMT mRNA)
- WASF1 (WASP family member 1)
- INCENP (inner centromere protein)
- ANXA11 (annexin A11)
- SLFN13 (schlafen family member 13)
- MOB2 (MOB kinase activator 2)
- XPNPEP3 (X-prolyl aminopeptidase 3)
- CPSF6 (cleavage and polyadenylation specific factor 6)
- FAM161A (FAM161 centrosomal protein A)
- DAGLA (diacylglycerol lipase alpha)
- LRRC34 (leucine rich repeat containing 34)
- SPATA21 (spermatogenesis associated 21)
- C1QTNF6 (C1q and TNF related 6)
- PRSS53 (serine protease 53)
- DZIP3 (DAZ interacting zinc finger protein 3)
- ECT2 (epithelial cell transforming 2)
- COX5A (cytochrome c oxidase subunit 5A)
- CYP2B6 (cytochrome P450 family 2 subfamily B member 6)
- C16orf96 (chromosome 16 open reading frame 96)
- AHCTF1 (AT-hook containing transcription factor 1)
- CEP70 (centrosomal protein 70)
- GUSB (glucuronidase beta)
- ACTR10 (actin related protein 10)
- PROSER3 (proline and serine rich 3)
- CD37 (CD37 molecule)
- HAP1 (huntingtin associated protein 1)
- SETX (senataxin)
- H2BC26 (H2B clustered histone 26)
- FBXO9 (F-box protein 9)
- COMMD7 (COMM domain containing 7)
- WBP4 (WW domain binding protein 4)
- NUP93 (nucleoporin 93)
- TRPC4 (transient receptor potential cation channel subfamily C member 4)
- RAB5A (RAB5A, member RAS oncogene family)
- BSDC1 (BSD domain containing 1)

Gene list: PKIG
protein kinase (cAMP-dependent, catalytic) inhibitor gamma. This gene encodes a member of the protein kinase inhibitor family. Studies of a similar protein in mice suggest that this protein acts as a potent competitive cAMP-dependent protein kinase inhibitor, and is a predominant form of inhibitor in various tissues. The encoded protein may be involved in osteogenesis. Alternative splicing results in multiple transcript variants. [provided by RefSeq, Jul 2013] (NCBI Entrez Gene Database, 11142)
